Genes Down-Regulated In Cerebellum Of WT Mice Compared To Atxn1[82Q] KI Mice GSE114815
Mus musculus, Enrichr library HDSigDB Mouse 2021

Study: GSE114815
Set type: gene signatures collected for Huntington's disease research
Resource: https://www.hdinhd.org/

Genes (1369):
Abat Abca1 Abca9 Abcc3 Abcg2 Abhd18 Abhd4 Abraxas1 Abtb2 Acadl Acads Acan Acap2 Accs Ace2 Acer2 Acot1 Acsl3 Acsl5 Acsl6 Acsm5 Acss1 Actn2 Adam10 Adam1a
Adamts18 Adamts20 Adamts9 Adap2 Adcy8 Adcyap1 Adcyap1r1 Adgrb2 Adgre1 Adgrg1 Adgrl4 Adhfe1 Adk Adra2a Afap1 Afap1l2 Afdn Aff4 Agbl2 Agpat4 Agpat5 Agt Agtr2 Ahcy Ahnak
Aif1 Aim2 Ak3 Ak4 Akap13 Aldh1a7 Aldh1l1 Aldh6a1 Alg10 Alg6 Aloxe3 Als2cl Ammecr1l Amn1 Amotl2 Ang6 Angpt1 Angptl4 Ankrd10 Ankrd44 Ankrd45 Ankrd50 Anln Ano4 Antxr1
Ap1s2 Ap4b1 Apbb1ip Apln Apobec2 Apod Apoe Aqp11 Aqp4 Arc Arfip1 Arhgap25 Arhgap30 Arhgap45 Arhgdig Arhgef2 Arhgef28 Arhgef4 Arid4b Arid5a Arid5b Arnt2 Arrdc2 Arrdc3 Arsb
Arsg Arvcf Asap3 Asb10 Aspa Aspg Asrgl1 Asxl3 Atad2b Atf3 Atl3 Atm Atoh7 Atoh8 Atp11a Atp11b Atp13a4 Atp1a2 Atp1b2 Atp8b2 Atpaf1 Axl B2m B3galt5 B3gnt7
B4galt1 Basp1 Bbc3 Bbx Bcar3 Bcas1 Bche Bcl2l11 Bdh2 Bdkrb2 Bex1 Bfsp2 Bgn Bhlha9 Bid Bin2 Blnk Bmf Bmp1 Bmp2k Bmper Bmpr1b Bnip3l Brca1 Brca2
Brd8 Brpf3 Bsdc1 Btbd18 Btg2 Bub1b C1d C1qa C1qb C1qc C1ql3 C3 C3ar1 C4b Cabin1 Cacna1c Cacna1e Cacng4 Cadm1 Cadps Cage1 Capn2 Capn3 Carhsp1 Carmil1
Carns1 Casp3 Casq1 Castor1 Cav2 Cbs Ccdc120 Ccdc122 Ccdc13 Ccdc163 Ccdc169 Ccdc3 Ccdc71l Ccdc73 Ccl25 Ccl3 Ccl4 Ccnd1 Ccni Cd109 Cd14 Cd180 Cd22 Cd33 Cd37
Cd38 Cd44 Cd48 Cd52 Cd53 Cd63 Cd68 Cd72 Cd81 Cd84 Cd86 Cd9 Cdc40 Cdc73 Cdh10 Cdh19 Cdk18 Cdk19 Cdk5rap2 Cdkl2 Cdkn1a Cdon Cebpa Cebpg Cela1
Cemip Cep170 Cep295 Cep85l Cep95 Cercam Cerkl Cerox1 Cers2 Cers4 Chchd7 Chmp1b Chpt1 Chrm2 Cideb Cklf Clasp2 Clcn5 Cldn11 Clec7a Clic1 Clic4 Clk4 Clu Cmtm3
Cmtm5 Cnksr1 Cnmd Cnot6l Cnp Cnpy2 Cnr1 Cnr2 Cntfr Cntn1 Cntn2 Cntn5 Cobll1 Coch Col16a1 Col17a1 Colec10 Colgalt2 Comp Cox6a2 Cp Cpd Cpm Cpne6 Cps1
Cpxm1 Cpxm2 Creb5 Crebbp Crem Cripto Cryab Crybg3 Csf1 Csf1r Csf2rb2 Csf3r Csmd3 Csrnp3 Cst3 Cst7 Ctnna1 Ctnnal1 Ctnnd1 Ctsd Ctse Ctso Ctss Ctsz Ctxn2
Ctxn3 Cux1 Cwc22rt1 Cx3cr1 Cxcl10 Cxcl14 Cxxc4 Cyba Cybrd1 Cyfip1 Cyp20a1 Cyp4x1 Cyp7b1 Cyth4 Daam1 Dact1 Dbt Dcc Dchs1 Dctd Ddb2 Ddc Ddit3 Ddo Ddx11
Ddx17 Ddx5 Ddx60 Decr1 Dennd1b Dennd1c Dennd5b Derl3 Dhtkd1 Dhx32 Dio2 Dis3 Dmp1 Dmrta1 Dnai2 Dnajb5 Dnajc1 Dock10 Dock2 Dock8 Dok1 Dph6 Dpysl2 Dpysl3 Drp2
Dtx4 Dubr Dus2 Dusp11 Dusp16 Dusp3 Dusp8 Dync1li2 Dyrk1a Dzip3 Ebf3 Ecel1 Echdc1 Eci3 Ecm2 Edil3 Edn3 Ednrb Efemp1 Efhd1 Efnb3 Eftud2 Egflam Egr2 Ehd3
Ehd4 Eif2ak2 Eif2ak3 Elavl2 Ell3 Elmo3 Elp4 Emilin2 Eml6 Emp2 Enah Endod1 Enpp4 Enpp6 Entpd2 Epas1 Epb41l2 Ephb1 Ephb2 Ephx2 Eps8 Epsti1 Erbb4 Erbin Ermn
Etnk2 Etnppl Eva1a Evi2a Exoc3l4 Eya1 Eya4 F3 Fam135a Fam163b Fam184a Fam20a Fam228b Fam234a Fam240b Fam76a Farp1 Fat2 Fblim1 Fbn2 Fbxo4 Fbxo7 Fbxw11 Fcer1g Fcgr2b
Fcho2 Fech Fermt3 Fgd5 Fgf10 Fgf2 Fgfr1 Fibin Filip1 Fkbp15 Flnc Fmo2 Fnbp1l Folh1 Foxo1 Frmd4b Fstl5 Fth1 Ftx Fus Fxyd1 Fzd3 Fzd9 G2e3 Gab1
Gabpb2 Gabra3 Gabrb1 Gadd45b Gal3st1 Galns Galnt15 Galr1 Gapvd1 Gas5 Gask1a Gca Gcfc2 Gcnt2 Gcnt4 Gdpd2 Gfap Ggt5 Gipc2 Git2 Gja1 Gjb6 Gkap1 Glcci1 Gli3
Glipr1 Glra2 Gltp Glud1 Glul Gng11 Gng4 Gnl3l Golph3l Gpam Gpc5 Gpd2 Gpr137c Gpr155 Gpr17 Gpr22 Gpr34 Gpr37 Gpr55 Gpr83 Gpr88 Gprasp1 Gprasp2 Gprin3 Gpt2
Grb10 Grem2 Grm5 Grn Gss Gstk1 Gstm2 Gstp1 Gtf2a1 Gucy1a1 Gusb Hacd2 Hadh Hadha Hadhb Hapln1 Haus2 Havcr2 Hcls1 Hecw2 Heg1 Helq Heph Hexa Hexb
Hfm1 Hgf Hhipl1 Hibadh Hif1a Hif3a Hirip3 Hivep3 Hjurp Hk3 Hmbox1 Hmgcs2 Hmgn2 Hmox1 Hnmt Hnrnph3 Homer2 Hook1 Hpgds Hps1 Hrh1 Hrk Hrob Hs3st2 Hs3st4
Hsd17b11 Hsd3b7 Hspa2 Htr1f Hus1 Hvcn1 Hydin Ice1 Ids Ifih1 Ifit1bl1 Ifit2 Ifit3 Ift81 Igf1 Igf2r Ighd Ighm Igsf1 Igsf10 Igsf11 Igsf21 Igsf6 Igsf9b Ikzf1
Il10ra Il13ra2 Il16 Il23a Il33 Inf2 Inpp4b Inpp5d Insr Ints10 Ints7 Ip6k3 Iqgap2 Irf2bp2 Irf5 Irf8 Irx2 Isoc1 Itga4 Itgad Itgam Itgax Itgb2l Itgb3 Itgb4
Itgb5 Itgb8 Itih5 Itm2c Itpkb Itpr2 Itprid2 Ivd Jam3 Jarid2 Jun Jund Kantr Kat6b Kcna1 Kcna2 Kcnb1 Kcnb2 Kcnk6 Kcnk9 Kcnn2 Kcnn3 Kcnq1ot1 Kcnq3 Kcns3
Kctd18 Kdm3a Kdm5a Klf11 Klf12 Klf13 Klf15 Klf6 Klf7 Klf9 Klhdc7b Klhl6 Klk6 Kmt2c Kpna2 Krt26 Krt28 Ky L1cam Lag3 Lamc2 Lancl3 Laptm4a Laptm5 Lat2
Lbr Lcp1 Ldb3 Lefty1 Lgals3 Lgals9 Lgi3 Lhfpl2 Lhfpl3 Lifr Limch1 Limd2 Litaf Lix1 Lnpep Lnx2 Lpar5 Lpl Lpo Lpp Lrch3 Lrrc4c Lrrn1 Lrrtm1 Lsp1
Luc7l2 Lxn Ly6e Ly86 Ly9 Lyrm7 Lysmd3 Mafb Mag Magi3 Mal Malat1 Mamdc2 Maml2 Man2b1 Manba Maob Map10 Map3k2 Map3k20 Map3k6 Map3k8 Map4k4 Map7 Mapk12
Mapk4 Mapk6 Mapk7 Marchf1 Marchf8 Marcks Mast3 Mat2a Mboat2 Mbp Mccc1 Mccc2 Mcf2 Mcl1 Mcm6 Mcmdc2 Mdc1 Mdga1 Mdk Mdm4 Med13 Megf6 Meis2 Metap1d Metap2
Mex3a Mex3b Mga Mgat4a Mgat4c Miat Micall1 Mif4gd Miga1 Milr1 Mims1 Mlc1 Mllt10 Mlxipl Mmd2 Mmp12 Mmp19 Mmp24 Mn1 Mobp Mog Mpp2 Mpped1 Mrc1 Mrpl1
Mslnl Msn Mtbp Mtm1 Mturn Mustn1 Mxra7 Myef2l Myl9 Mylip Myo1e Myo1f Myo6 Myoc Myrf Mysm1 Myt1 N4bp1 N4bp2l2 Nae1 Nalcn Naprt Nbeal1 Nbl1 Ncam1
Ncan Ncapd3 Ncf1 Ncf2 Ncf4 Nckap1l Ncoa4 Nde1 Ndrg1 Ndst4 Neat1 Neb Nebl Neo1 Net1 Neu2 Neurl3 Neurod6 Nfam1 Nfe2l2 Nfia Nfkbia Nfyb Ngef Nhlrc4
Nipbl Nkain1 Nkain2 Nkain3 Nlrc5 Nlrx1 Nmi Nol3 Nostrin Npas3 Npat Npc1 Nr2c1 Nr2c2 Nr3c1 Nrbp2 Nrep Nrg1 Nrip1 Nrros Nscme3l Nsun3 Nsun4 Ntf3 Ntng1
Ntng2 Ntrk2 Ntsr2 Nuak1 Nucks1 Nudt18 Nuf2 Nup155 Nup205 Nusap1 Nxph1 Nyx Oga Olfm4 Olfml1 Olfml2b Olfml3 Olig1 Olig2 Omg Opalin Opcml Ophn1 Oplah Oprd1
Osgin2 Osmr Otud1 Ovgp1 Oxr1 Oxsr1 P2ry12 P2ry13 P3h3 Padi2 Pak3 Pamr1 Pantr1 Panx1 Pappa Papss2 Paqr6 Paqr8 Pard3 Parvb Parvg Pbrm1 Pcbp3 Pcdh10 Pdcd1
Pde1b Pde1c Pde4b Pde8a Pdgfd Pdlim1 Pdlim2 Peg3 Pex2 Pex5l Pfkfb2 Pfpl Pgap6 Pgf Pgm5 Phactr3 Phactr4 Phf3 Phf6 Phgdh Phip Phkg1 Phlpp1 Phyh Phyhd1
Phykpl Pias1 Picalm Pid1 Piga Pigp Pik3ap1 Pik3c2a Pik3cg Pik3r1 Pik3r3 Pik3r5 Pip4k2a Pitpnc1 Pknox1 Pla2g15 Pla2g7 Plaat3 Plat Plau Plcb1 Plcd4 Plcl1 Pld2 Pld4
Plek Plekhb1 Plekhg1 Plekhh1 Plin3 Pllp Plp1 Plppr1 Plxnd1 Pm20d1 Pnma2 Pnpla2 Pofut1 Polr2a Polr3e Polr3f Ppip5k2 Ppp1r26 Ppp2r1b Ppp2r3a Ppp2r5b Prc1 Prcd Prdx6 Prkaa1
Prkar1b Prkce Prkdc Prodh Prokr2 Pros1 Prox1 Prpf40a Prpsap2 Prr18 Prr5l Prrc2c Prrg1 Prss35 Psat1 Ptafr Pter Ptgr2 Ptp4a1 Ptpdc1 Ptpn6 Ptprc Ptprt Pttg1 Pycard
Pycr1 Pygb Pygm Pyroxd2 Qdpr Qpct Qser1 Rab2b Rab30 Rab31 Rab32 Rap2b Rapgef2 Rapgef3 Rapgef6 Rarres1 Rasal3 Rasgrp3 Rasl12 Rbak Rc3h1 Rcbtb1 Rcsd1 Rdx Rec8
Rell1 Reln Rev3l Rftn1 Rfx3 Rgma Rgs1 Rgs16 Rgs17 Rgs20 Rgs4 Rgs6 Rhob Rhog Rhoh Rhoq Rida Rif1 Rin2 Rlbp1 Rnase4 Rnd2 Rnf141 Rnf20 Rnf39
Rorb Rpe65 Rpl29 Rpl3 Rpl30 Rpl34 Rps18 Rps2 Rps27 Rps4x Rps6 Rps6kl1 Rps7 Rrm2b Rsad2 Rtl5 Rtn3 Rufy2 Rufy3 Rwdd3 Rxra Rybp Ryk Ryr3 S100a1
S1pr3 Sall1 Samd12 Samd9l Samsn1 Sash1 Sash3 Scarb2 Scn11a Scrn3 Scx Sdc1 Sdc4 Sdk1 Sec14l5 Secisbp2l Selenbp1 Selenop Selplg Sema3a Sema4d Sema5a Sema6d Serinc5 Serpinb9h
Serpine2 Serpinf1 Sertm1 Setbp1 Setd5 Sez6 Sfmbt1 Sfpq Sfxn5 Sgk1 Sgk2 Sh2d3c Sh3bp2 Sh3pxd2b Shc2 Shisa4 Shtn1 Siae Sidt1 Sipa1l1 Sirt1 Skap2 Slain2 Slamf9 Slc11a1
Slc15a3 Slc16a10 Slc16a5 Slc17a6 Slc17a8 Slc1a2 Slc25a15 Slc25a18 Slc25a33 Slc25a51 Slc2a4 Slc30a1 Slc30a10 Slc30a7 Slc35d2 Slc38a1 Slc38a3 Slc39a12 Slc39a6 Slc41a1 Slc41a2 Slc44a5 Slc4a1 Slc4a4 Slc4a8
Slc6a11 Slc6a5 Slc7a11 Slc7a2 Slc7a5 Slco2b1 Slitrk3 Slk Smc5 Smco3 Smg1 Smim3 Smim38 Smpd2 Smurf2 Snapin Sned1 Snhg18 Snta1 Sntb2 Sntg1 Sntg2 Snx9 Soat1 Socs4
Son Sorbs1 Sorcs1 Sox6 Sox8 Sp140 Spacdr Sparcl1 Spata13 Spata31f3 Spon1 Spp1 Sra1 Srbd1 Srd5a1 Srebf1 Srek1 Srp19 Srpk3 Srrm1 Srsf2 Srsf6 Ssh2 Sstr3 St6gal2
Stab1 Stam2 Sting1 Stk32a Stk32c Stk38 Stn1 Strada Strc Stxbp3 Stxbp6 Suclg2 Sugct Sulf1 Sulf2 Sult1a1 Susd2 Syce2 Syde2 Syk Syn3 Synj1 Synpr Syt11 Sytl2
Taok3 Tbc1d5 Tbp Tbpl1 Tbr1 Tceal9 Tcf4 Tcirg1 Tead1 Tekt5 Tenm2 Tent2 Terb1 Tesc Tet2 Tex14 Tfam Tgfa Tgfbr1 Tgfbrap1 Tgm7 Thbs2 Them4 Thnsl2 Thoc2l
Ticam1 Tifa Tifab Tigd2 Timp3 Tjp1 Tle4 Tlr1 Tlr3 Tlr7 Tlr9 Tma16 Tmbim1 Tmc6 Tmc7 Tmcc3 Tmed7 Tmeff1 Tmem100 Tmem106a Tmem119 Tmem125 Tmem132b Tmem179 Tmem229a
Tmem243 Tmem245 Tmem278 Tmem52 Tmem63a Tmem81 Tmem87b Tmie Tmod1 Tmod3 Tmpo Tmsb4x Tnfaip6 Tnfrsf11b Tnfrsf12a Tnfrsf1a Tnfrsf1b Tnfsf12 Tnfsf13b Tnni1 Tnrc6b Tor3a Tox2 Tprkb Trdmt1
Trem2 Trhde Trib3 Trim32 Trim36 Trmt2a Trpm7 Trps1 Trpv3 Tsc22d3 Ttc38 Ttc39c Ttyh1 Ttyh2 Tulp4 Tut4 Twsg1 Txndc5 Txnip Tyro3 Tyrobp U2surp Ube2d1 Ubn2 Ubtf
Uchl1 Ucma Ucp3 Ulk3 Unc5b Unc93b1 Urb1 Usp11 Usp22 Usp36 Usp37 Usp48 Usp53 Usp54 Utrn Uvssa Vangl2 Vash2 Vav1 Vcl Vezf1 Vrk1 Vsig10l Vsig2 Vsir
Vtn Vwa7 Vxn Wasf2 Wdfy2 Wdr43 Wipf1 Wnk1 Wnt2b Wsb1 Wwc1 Xaf1 Xdh Xkr4 Xkr6 Xpr1 Xrn1 Xrn2 Yod1 Ythdf3 Zbtb10 Zbtb20 Zbtb21 Zbtb44 Zc3hav1l
Zcchc24 Zcchc7 Zdhhc20 Zdhhc22 Zfas1 Zfhx3 Zfp3 Zfp36 Zfp92 Zhx2 Zhx3 Zmat1 Zmat4 Zmiz1 Zp3 Zscan12 Zscan29 Zswim6 Zwint
